ODR4
Homo sapiens, CM4AI KOLF21J CRISPRi Gene Perturbation Atlas, Harmonizome

Up-regulated genes (231):
AADACL3, ACKR3, ACP7, ADAM18, ADGRF5, ADH1C, ADRA2A, AKR7L, ALG10B, ALPK2, AMDHD1, AMIGO1, ANKRD18B, ANO3, APBB1IP, ARL14EPL, ARMCX5-GPRASP2, ARMH4, ARPC5, BFSP2, BIN2, BMX, BTK, C11orf65, C11orf91,
C16orf78, C1orf146, C20orf204, C2CD4B, C2CD4D, C3orf49, CACNG1, CATIP, CCDC144A, CCDC198, CCR9, CCT5, CD5, CDK5R1, CEMP1, CEP76, CHCT1, CIDEB, CLDN34, CLEC18B, CLIC2, CMTM5, COLEC10, CRACR2A, CREM,
CROCC2, CSH2, CST7, CTPS1, CYP4B1, DBH, DDI1, DLK2, DMP1, DNAI7, DNAJC4, DPP3, EFCAB9, EIF4E, EIF4E1B, ERVW-1, FAIM2, FAM174B, FAM240C, FBXO4, FCGR2B, FOLR1, FOSB, FOXC2, FOXP3,
FRMD1, FRMPD1, GAB3, GABRR3, GCNT3, GFUS, GJC2, GLIS2, GNAT3, GNS, GOLGA5, GPR151, GPR34, GRAP, H3C3, HAPLN2, HHATL, HLF, HMGCS2, HMX3, HPD, HRH4, ID3, IGFL2, IL5RA,
INHBB, IP6K3, IRGM, ISX, ITGB3, ITPRID1, KCNN4, KLF1, KLHL6, KLK7, KLRK1, KRTAP13-4, LANCL3, LAP3, LDAF1, LENG9, LGALS2, LIPJ, LOC124900192, LOC124906010, MAGEA2B, MAP3K7CL, MDFIC2, MESP1, MFSD6L,
MIS18A, MLANA, MLPH, MOSMO, MS4A13, MS4A15, MUSK, MYBPHL, MYO18B, NAV3, NDUFA1, NECTIN4, NKX6-2, NPPC, NPR3, NR1H4, NXPH4, NYX, OR10AG1, OR13H1, OR2V2, OR4D1, OR7C1, P2RX2, PAX2,
PBOV1, PCDHGA11, PCDHGA2, PCDHGB1, PDCD5, PDK4, PDYN, PIWIL4, PLD2, POLD4, PON1, PON3, PSG8, PSMA8, RAB36, RBBP8NL, REC114, RHOD, RHOXF2, RIMBP2, RNASET2, RORC, RPL21, RSPH10B2, RSPH4A,
SAMD15, SBK3, SCNN1G, SDR9C7, SEC14L3, SERPINB8, SF1, SHISAL1, SLC1A4, SLC22A6, SLC30A8, SLC38A8, SMIM10, SPATA46, SPDEF, SPEGNB, SPINT3, SST, SUSD3, SYNE4, TAC3, TAF2, TAF9B, TCEA3, TEKT1,
TFB2M, TGM7, THRSP, TIMP3, TM4SF1, TMED2, TMEM97, TMPRSS11D, TNFRSF13B, TNFRSF19, TNFRSF6B, TPRX1, TRPC7, TRPM2, TRPV3, TSNAXIP1, TSPAN8, TTLL10, TUBA3E, UPK1B, UQCRB, UXS1, VPS51, VWA3A, WFDC1,
WIPI1, ZC3H12B, ZKSCAN8, ZNF280A, ZNF684, ZNF835
